quercetin-4846
Homo sapiens, Harmonizome dataset CMAP Signatures of Differentially Expressed Genes for Small Molecules

Set type: small molecule perturbation
Association: gene-small molecule associations by differential expression of gene following small molecule perturbation
Measurement: gene expression by microarray

Increased expression (99):
- ACTA1 (actin alpha 1, skeletal muscle)
- ACTL8 (actin like 8)
- ADAM12 (ADAM metallopeptidase domain 12)
- ADARB1 (adenosine deaminase RNA specific B1)
- AFDN-DT (AFDN divergent transcript)
- AGRP (agouti related neuropeptide)
- AIM2 (absent in melanoma 2)
- AKR1C1 (aldo-keto reductase family 1 member C1)
- AKR1C2 (aldo-keto reductase family 1 member C2)
- AKR1C3 (aldo-keto reductase family 1 member C3)
- AQP3 (aquaporin 3 (Gill blood group))
- ASB1 (ankyrin repeat and SOCS box containing 1)
- B9D1 (B9 domain containing 1)
- BST2 (bone marrow stromal cell antigen 2)
- C22orf46P (chromosome 22 open reading frame 46, pseudogene)
- CCDC69 (coiled-coil domain containing 69)
- CCL27 (C-C motif chemokine ligand 27)
- COLGALT2 (collagen beta(1-O)galactosyltransferase 2)
- CTIF (cap binding complex dependent translation initiation factor)
- CYP1A1 (cytochrome P450 family 1 subfamily A member 1)
- CYP1B1 (cytochrome P450 family 1 subfamily B member 1)
- CYP7B1 (cytochrome P450 family 7 subfamily B member 1)
- DAPK3 (death associated protein kinase 3)
- DUSP6 (dual specificity phosphatase 6)
- EGR1 (early growth response 1)
- ELAPOR1 (endosome-lysosome associated apoptosis and autophagy regulator 1)
- ESR1 (estrogen receptor 1)
- FBXL8 (F-box and leucine rich repeat protein 8)
- FMO5 (flavin containing dimethylaniline monoxygenase 5)
- FOSL1 (FOS like 1, AP-1 transcription factor subunit)
- FRMD4B (FERM domain containing 4B)
- FRS3 (fibroblast growth factor receptor substrate 3)
- FUT3 (fucosyltransferase 3 (Lewis blood group))
- GNA14 (G protein subunit alpha 14)
- GRPR (gastrin releasing peptide receptor)
- H2AC13 (H2A clustered histone 13)
- HAMP (hepcidin antimicrobial peptide)
- IFI6 (interferon alpha inducible protein 6)
- IGFBP5 (insulin like growth factor binding protein 5)
- IGHM (immunoglobulin heavy constant mu)
- IRS2 (insulin receptor substrate 2)
- ITGA6 (integrin subunit alpha 6)
- KLHL23 (kelch like family member 23)
- KRTAP9-9 (keratin associated protein 9-9)
- LAMC3 (laminin subunit gamma 3)
- LHX1 (LIM homeobox 1)
- LIF (LIF interleukin 6 family cytokine)
- LY9 (lymphocyte antigen 9)
- MAF (MAF bZIP transcription factor)
- MAFF (MAF bZIP transcription factor F)
- MAT2A (methionine adenosyltransferase 2A)
- MAX (MYC associated transcriptional regulator X)
- MCAM (melanoma cell adhesion molecule)
- MIA3 (MIA SH3 domain ER export factor 3)
- MID1 (midline 1)
- MUC2 (mucin 2, oligomeric mucus/gel-forming)
- NAA80 (N-alpha-acetyltransferase 80, NatH catalytic subunit)
- NCR2 (natural cytotoxicity triggering receptor 2)
- NEDD9 (neural precursor cell expressed, developmentally down-regulated 9)
- NLGN1 (neuroligin 1)
- NNAT (neuronatin)
- OPRPN (opiorphin prepropeptide)
- OR1D2 (olfactory receptor family 1 subfamily D member 2)
- OR7A10 (olfactory receptor family 7 subfamily A member 10)
- OSGIN1 (oxidative stress induced growth inhibitor 1)
- PAX8 (paired box 8)
- PIGR (polymeric immunoglobulin receptor)
- PIP (prolactin induced protein)
- PLAT (plasminogen activator, tissue type)
- PLK3 (polo like kinase 3)
- PLPPR1 (phospholipid phosphatase related 1)
- POLR2J4 (RNA polymerase II subunit J4 (pseudogene))
- POM121L2 (POM121 transmembrane nucleoporin like 2)
- PPP1R2C (PPP1R2 family member C)
- PTGER3 (prostaglandin E receptor 3)
- RAPSN (receptor associated protein of the synapse)
- RBMS2 (RNA binding motif single stranded interacting protein 2)
- RELB (RELB proto-oncogene, NF-kB subunit)
- RGS20 (regulator of G protein signaling 20)
- RNASE4 (ribonuclease A family member 4)
- RPL5 (ribosomal protein L5)
- SARM1 (sterile alpha and TIR motif containing 1)
- SCN11A (sodium voltage-gated channel alpha subunit 11)
- SH3BP2 (SH3 domain binding protein 2)
- SLC1A1 (solute carrier family 1 member 1)
- SLC7A1 (solute carrier family 7 member 1)
- ST3GAL6 (ST3 beta-galactoside alpha-2,3-sialyltransferase 6)
- TEX15 (testis expressed 15, meiosis and synapsis associated)
- TIGD6 (tigger transposable element derived 6)
- TNS1 (tensin 1)
- TP53I11 (tumor protein p53 inducible protein 11)
- TSKS (testis specific serine kinase substrate)
- TTN (titin)
- WDR55 (WD repeat domain 55)
- YPEL1 (yippee like 1)
- ZC4H2 (zinc finger C4H2-type containing)
- ZFX (zinc finger protein X-linked)
- ZNF287 (zinc finger protein 287)
- ZZEF1 (zinc finger ZZ-type and EF-hand domain containing 1)

Decreased expression (98):
RPAP2, ZDHHC11, UTP20, PRELID3A, CLASP1, FLJ22184, CEMIP2, C9orf40, YEATS4, RNF126P1, LAMB2, CCDC186, KYAT1, ZBTB10, ATG2B, CLDND1, SLC22A5, PRPH, AGPAT3, FBRS, ENO2, TEX2, CLDN9, PLCB3, ZNF573,
SNX16, USB1, SERTAD3, TTC17, SLC44A1, TRMT2B, GALK1, CASD1, OLFML2A, TTBK2, SUZ12P1, CHEK2, FZD6, ZIC1, ID1, INSIG2, TMEM168, BAHD1, TOPORS, PCYT1A, CWC25, INO80D, PRODH, TCTN1, NDRG4,
ARRB2, ABCA5, ZNF654, ZNF226, GTF2H3, TBX19, APLP1, ATAD5, TUBA3C, IFT81, PIK3C2B, LIN7B, CYP20A1, MVD, SERPINH1, PER3, B3GNT2, SLC20A2, ZNF586, TBC1D17, ASAP1-IT1, MAP3K3, SAMHD1, NUDT2, ZNF778,
ZNF652, SLC68A1, TWF2, AMOTL2, TAF13, PPP4R3B, SLC2A6, ANKRD40, CEP104, F3, GINS4, CD302, RETREG1, NOL12, CASP3, FERRY3, KIAA0894, TLN1, MAP7D1, ACYP1, SPAG1, XRCC2, ANKRD27
